CPC002 VCAP 6H-quercetin-10.0
Homo sapiens, Enrichr library LINCS L1000 Chem Pert

Set type: genes differentially expressed after treatment with a drug or compound
Resource: https://clue.io/

Up-regulated or higher (26):
FOXG1 ISL1 AXIN1 CPNE6 CWC25 NPHS1 NRG1 PLXNB2 INHBE HESX1 COX7C KLK10 CA4 CPA2 CLEC16A CCKAR PDE4A ESR1 CRBN SORBS3 PTMA CPA1 CCR1 NPHS2 ITGBL1
ATP13A1

Down-regulated or lower (28):
- AKR1C1 (aldo-keto reductase family 1 member C1)
- APEH (acylaminoacyl-peptide hydrolase)
- ASCL1 (achaete-scute family bHLH transcription factor 1)
- ASMT (acetylserotonin O-methyltransferase)
- BAX (BCL2 associated X, apoptosis regulator)
- CASP10 (caspase 10)
- CASP6 (caspase 6)
- CDK2 (cyclin dependent kinase 2)
- CXCR3 (C-X-C motif chemokine receptor 3)
- DLG3 (discs large MAGUK scaffold protein 3)
- DSG2 (desmoglein 2)
- EEF1G (eukaryotic translation elongation factor 1 gamma)
- FOS (Fos proto-oncogene, AP-1 transcription factor subunit)
- GGCX (gamma-glutamyl carboxylase)
- GYG2 (glycogenin 2)
- GYS1 (glycogen synthase 1)
- HMG20B (high mobility group 20B)
- HNRNPH2 (heterogeneous nuclear ribonucleoprotein H2)
- KCNK1 (potassium two pore domain channel subfamily K member 1)
- KLHL21 (kelch like family member 21)
- MAMLD1 (mastermind like domain containing 1)
- NFE2L2 (NFE2 like bZIP transcription factor 2)
- NUP93 (nucleoporin 93)
- PDE4DIP (phosphodiesterase 4D interacting protein)
- PGAP4 (post-GPI attachment to proteins GalNAc transferase 4)
- PIERCE1 (piercer of microtubule wall 1)
- RETREG2 (reticulophagy regulator family member 2)
- TXNDC9 (thioredoxin domain containing 9)
